# BRD-K29395450_PIK-93_A549_24_h_10_um

Organism: Homo sapiens
Source: Harmonizome dataset LINCS L1000 CMAP Signatures of Differentially Expressed Genes for Small Molecules
Set type: small molecule perturbation
Association: gene-small molecule associations by differential expression of gene following small molecule perturbation
Measurement: gene expression by L1000 assay

Increased expression (121):
1060P11.3, ABCA8, ABCC3, ADAMTS5, AGR2, AGTR1, AHNAK2, AHR, AKR1C1, AKR1C2, AKR1C3, APOD, AREG, ATM, AZGP1, BMERB1, BSG, BTG1, C1RL, C6orf62, CA11, CAV2, CCPG1, CD44, CHI3L1,
CITED2, CP, CPD, CST3, CTSO, CYP1B1, DCLK1, DDX17, DNAJC12, DUSP4, DUSP6, ETV1, FEZ1, FGG, FOXO4, FXYD5, GABARAPL1, GALC, GAS1, GJA1, GPATCH8, GPX4, H2AC6, HPGD, HSD17B11,
IFI44L, IFITM2, IFITM3, IRS2, ITGAV, ITM2A, KDELR3, KLF9, KRT7, KYNU, LAMB3, LEPR, LGALS3, LINC00342, LOC100272216, LTBP3, MAFF, MAP3K8, MAPT, MET, MFAP5, MMD, MTMR11, MYLIP, NAMPT,
NOL3, NR4A2, NT5E, NTS, PDGFD, PERP, PGGHG, PHYH, PNRC1, PTGES, PTGS2, QPCT, RNASE4, RSRP1, SAT1, SCG5, SEZ6L2, SLC1A1, SLC25A36, SLC38A2, SNAP25, SPATA20, SPRY1, SRPX, SSPN,
ST3GAL5, STX1A, SYT1, TBC1D8B, TCEA2, TCFL5, TCN1, TFPI, TIPARP, TNFRSF10B, TPBG, TPCN1, TRA2A, TSC22D3, TTC3, UGDH, VAT1, VCAN, VEGFC, WIPI1, YPEL5

Decreased expression (86):
OIP5, CDC45, CDK2, CDC25A, TRIM14, OLFM4, RFC2, HMGB2, ADRB2, SMC2, MCM4, POLE2, TMEM176B, CDC20, TARP, FGFR3, KIF14, FABP1, MYBL2, TMEM158, RFC3, MKI67, GCH1, SPRR1A, DLGAP5,
PHGDH, CENPU, CALML3, CCL2, MCM10, FCN1, S100A9, KIF20A, CENPN, CDC6, HOXC10, CCNA2, CSTA, TEX10, COL4A2, DBF4, CDCA3, GINS1, GINS2, PTGDS, ALDOB, ATAD2, AURKA, PSPH, PBK,
NCBP1, NUSAP1, NCAPG, CDK1, DHFR, RHCG, FANCI, HMOX1, DTL, DLK1, FEN1, MYCN, IGHM, KLF4, KRT13, LMNB1, CEACAM1, SHCBP1, VRK1, S100A2, IL13RA2, PLA2G2A, CEP55, MAPK13, BARD1,
NEFL, AXIN1, GRWD1, LEF1, ABCC5, ZWILCH, CD24, S100A8, PRPF4, RAD51, EXO1
